Pentoxifylline_NCI-H1792
Homo sapiens, Harmonizome dataset Tahoe Therapeutics Tahoe 100M Perturbation Atlas

Pentoxifylline perturbation in NCI-H1792 cell line (Tahoe Therapeutics)

Set type: drug perturbation
Association: gene-drug perturbation associations by differential expression of gene following drug perturbation
Measurement: gene expression by RNA-seq

Increased expression (100):
FAM20C, SDK1, ITPR1, MTSS1, GPRC5A, AGAP1, HMGA2, CDH13, FN1, FTH1, TFPI2, TPT1, TIMP1, RPL35A, AKAP12, PITPNC1, IFI6, SEPTIN9, STC1, ITGA2, CAMK1D, CUX1, MLPH, NPC1, COL7A1,
HLA-B, GALNT18, PRRX1, APBB2, ENO2, IGFBP3, DOCK5, DNER, NAV1, NAV2, IFITM3, NRP1, IL1B, ANXA10, ARL4C, RPL31, ITGB3, EXT1, CLMP, TMSB10, HDAC4, CACNA2D3, NHSL1, PTPRF, ANTXR2,
NRG1, ADAMTS14, SEMA4B, PARP14, SLFN5, TRIOBP, THBD, PMEPA1, AHNAK, HIP1, SOX4, PYGL, HLA-A, EFCAB13, NCOR2, MMP14, IFIH1, IGF1R, LOXL2, IFI44L, COL27A1, IFITM1, SHISA5, MAML3, OXR1,
ADAMTS6, PODXL, SLC16A3, DHRS3, LAMB3, ZNF804A, PRELID2, DDX17, INTS6, TMEM165, SEPTIN10, SCD, TBC1D22A, GLCCI1, GYS1, ZBTB7A, NPAS2, BTG1, RPL38, SERPINB6, GPAT3, CYP26B1, BMERB1, RPL37A, CDCP1

Decreased expression (100):
- HSP90B1 (heat shock protein 90 beta family member 1)
- GOLGA4 (golgin A4)
- PCBP2 (poly(rC) binding protein 2)
- NAMPT (nicotinamide phosphoribosyltransferase)
- RICTOR (RPTOR independent companion of MTOR complex 2)
- KDM2A (lysine demethylase 2A)
- GAPDH (glyceraldehyde-3-phosphate dehydrogenase)
- ELL2 (elongation factor for RNA polymerase II 2)
- HSPA5 (heat shock protein family A (Hsp70) member 5)
- HSP90AB1 (heat shock protein 90 alpha family class B member 1)
- CD44 (CD44 molecule (IN blood group))
- ABL2 (ABL proto-oncogene 2, non-receptor tyrosine kinase)
- FTL (ferritin light chain)
- FNDC3B (fibronectin type III domain containing 3B)
- PABPC1 (poly(A) binding protein cytoplasmic 1)
- SPAG9 (sperm associated antigen 9)
- RAB1A (RAB1A, member RAS oncogene family)
- BASP1 (brain abundant membrane attached signal protein 1)
- RBM39 (RNA binding motif protein 39)
- KDM3A (lysine demethylase 3A)
- SOD2 (superoxide dismutase 2)
- CD55 (CD55 molecule (Cromer blood group))
- RBPJ (recombination signal binding protein for immunoglobulin kappa J region)
- PARD3 (par-3 family cell polarity regulator)
- RIOK3 (RIO kinase 3)
- USP3 (ubiquitin specific peptidase 3)
- FAM13A (family with sequence similarity 13 member A)
- WAC (WW domain containing adaptor with coiled-coil)
- COPA (coat protein complex I subunit alpha)
- P4HB (prolyl 4-hydroxylase subunit beta)
- ANKRD28 (ankyrin repeat domain 28)
- UBA6 (ubiquitin like modifier activating enzyme 6)
- ZNF292 (zinc finger protein 292)
- GRB10 (growth factor receptor bound protein 10)
- CXCL8 (C-X-C motif chemokine ligand 8)
- PDIA3 (protein disulfide isomerase family A member 3)
- ERO1A (endoplasmic reticulum oxidoreductase 1 alpha)
- HNRNPA1 (heterogeneous nuclear ribonucleoprotein A1)
- HELZ (helicase with zinc finger)
- CDH2 (cadherin 2)
- ARIH1 (ariadne RBR E3 ubiquitin protein ligase 1)
- SBF2 (SET binding factor 2)
- ITGB1 (integrin subunit beta 1)
- KMT2C (lysine methyltransferase 2C)
- MBNL1 (muscleblind like splicing regulator 1)
- UBR5 (ubiquitin protein ligase E3 component n-recognin 5)
- FOSB (FosB proto-oncogene, AP-1 transcription factor subunit)
- RLF (RLF zinc finger)
- SYAP1 (synapse associated protein 1)
- PARP8 (poly(ADP-ribose) polymerase family member 8)
- NEDD4L (NEDD4 like E3 ubiquitin protein ligase)
- MAP3K2 (mitogen-activated protein kinase kinase kinase 2)
- EXOC6B (exocyst complex component 6B)
- DDIT3 (DNA damage inducible transcript 3)
- HNRNPC (heterogeneous nuclear ribonucleoprotein C)
- CSDE1 (cold shock domain containing E1)
- MARCHF6 (membrane associated ring-CH-type finger 6)
- LMAN1 (lectin, mannose binding 1)
- ANXA1 (annexin A1)
- ATP13A3 (ATPase 13A3)
- YBX1 (Y-box binding protein 1)
- SRP54 (signal recognition particle 54)
- COG5 (component of oligomeric golgi complex 5)
- YME1L1 (YME1 like 1 ATPase)
- NIPBL (NIPBL cohesin loading factor)
- ZFAND3 (zinc finger AN1-type containing 3)
- DYRK1A (dual specificity tyrosine phosphorylation regulated kinase 1A)
- ANXA2 (annexin A2)
- SEC24A (SEC24 homolog A, COPII component)
- HSPD1 (heat shock protein family D (Hsp60) member 1)
- RB1CC1 (RB1 inducible coiled-coil 1)
- ITCH (itchy E3 ubiquitin protein ligase)
- APLP2 (amyloid beta precursor like protein 2)
- MED13L (mediator complex subunit 13L)
- CD109 (CD109 molecule)
- RNF145 (ring finger protein 145)
- NCOA7 (nuclear receptor coactivator 7)
- FOXO3 (forkhead box O3)
- GARS1 (glycyl-tRNA synthetase 1)
- NFAT5 (nuclear factor of activated T cells 5)
- EZR (ezrin)
- PIK3C2A (phosphatidylinositol-4-phosphate 3-kinase catalytic subunit type 2 alpha)
- NFKBIZ (NFKB inhibitor zeta)
- BHLHE40 (basic helix-loop-helix family member e40)
- YBX3 (Y-box binding protein 3)
- P4HA1 (prolyl 4-hydroxylase subunit alpha 1)
- CNOT2 (CCR4-NOT transcription complex subunit 2)
- RNF24 (ring finger protein 24)
- MKLN1 (muskelin 1)
- KMT2E (lysine methyltransferase 2E (inactive))
- SLC38A1 (solute carrier family 38 member 1)
- EPS8 (EGFR pathway substrate 8, signaling adaptor)
- BLZF1 (basic leucine zipper nuclear factor 1)
- SEC31A (SEC31 homolog A, COPII component)
- STRN3 (striatin 3)
- TAF1D (TATA-box binding protein associated factor, RNA polymerase I subunit D)
- FOS (Fos proto-oncogene, AP-1 transcription factor subunit)
- ARID4B (AT-rich interaction domain 4B)
- QKI (QKI, KH domain containing RNA binding)
- KCMF1 (potassium channel modulatory factor 1)
